# TGS1

Organism: Homo sapiens
Source: Harmonizome dataset CM4AI KOLF21J CRISPRi Gene Perturbation Atlas
Set type: gene perturbation
Association: gene-gene perturbation associations by differential expression of gene A following perturbation of gene B
Measurement: gene expression by RNA-seq

trimethylguanosine synthase 1.  (NCBI Entrez Gene Database, 96764)

Increased expression (336):
H2AC7, CPNE5, DACT3, MARCHF10, CORT, GABRR3, AIFM3, BMP8A, PCDHGA7, SLC6A1, RP1, SLC30A2, LYZL6, H2BC8, RSPH10B2, DPEP1, ZFYVE9, NPPC, KIRREL2, SOX6, HCN3, ZNF285, AKAP5, ABCG8, SMKR1,
TRPM8, SLC14A2, NECTIN4, PCDH9, TNS3, TPTE2, PRSS27, NPIPA5, ARHGAP40, GLIPR1, POM121L2, HSH2D, CCDC83, PABPC1L2B, DMRT1, KLRB1, CDYL2, DOHH, B3GNT8, NCMAP, CXXC1, CRYGN, CRYGB, CPHXL2, C1R,
MAGEA2, SPATS1, SLC6A3, KLLN, MYO1A, LGALS2, C3AR1, DIO1, TMOD4, ATOH7, SULT1A2, ENTHD1, CYP2E1, SERPINA11, FOXA2, MBLAC1, TTLL9, CC2D2B, GPR22, CRX, TNFAIP3, CA9, UBE2E3, GNAT1, C1orf146,
C9orf152, H4C1, ASB17, MEI1, HEPHL1, C16orf86, ZBTB39, FAM234B, MYBPC1, GJA10, OR2AG1, SHC2, H3-5, MYOCOS, GNAO1, GIPR, RECQL5, S100B, FAM186A, FAM186B, C1QTNF6, LZTS1, PRRT4, ARHGEF38, HSPB6,
TLR2, IL6, PRKCZ, GOLGA7B, ABCC9, SH3D19, HAL, PAPOLB, HSPA6, DOK2, SMTNL1, KCND3, CYB5D2, ARL14EPL, TRPA1, LEKR1, PRDM6, STMN4, SYT15, PLN, MPDZ, CYP3A7, CTU1, ZNF99, USH1G,
SLC22A14, P2RY2, P2RY8, TAS2R3, GRAMD1C, CFL2, DDX43, UPK3A, ENPP3, INHBA, SELPLG, NAPSA, RAET1G, TAS2R31, VBP1, FAM178B, OR7C1, PCDHB16, PCDHB10, TTR, PTPRM, GGT5, RPS16, MTNR1B, AANAT,
CLDN14, IZUMO1, ATP13A4, TNFRSF13B, HSF5, LRRIQ3, KLF9, KLF5, RNASE13, BPIFB4, TMEM60, CALHM1, NPIPA6, EMP1, C2CD4D, SHISA8, LMOD2, MUC16, SEC14L2, TIGD3, HSD17B13, INSYN1, GNG5B, NGFR, ZFP69B,
GABRD, EFCC1, FLVCR1, IL17REL, RAMACL, TSNAXIP1, NIM1K, IGFBP7, PAMR1, GABRB1, LCT, CYP26B1, GRIN3B, MYH7B, LGALS14, RIMKLB, SERPINB5, KCNA5, PCDHAC2, ADAM12, ANKS1A, WNT4, LRRN4, SMPD1, NICN1,
TNS1-AS1, CCDC170, DRC3, DAPL1, CTSF, TEX11, FBXL22, MDGA1, UBE2R2, RELN, ILDR2, CHRNA6, MSR1, OCM, CIMAP1B, EPHA3, AMH, SMIM17, ACSBG2, MZB1, STK31, ATP5MGL, TEX46, ALDH8A1, KCNK16,
ANGPTL3, ANGPTL4, TEKTIP1, RTL5, ADAM20, PPP1R3C, PADI6, AMDHD1, NPY, DKK2, CNTN2, RNASE9, AMELX, HRG, SNAI2, NR2F2, RASGRF1, OR52A1, NFE2, CLEC2L, NXN, C5orf47, SDSL, TGM6, FRMPD1,
FADS6, ETV2, NUTM2B, AHSG, LY6L, ACKR4, REM1, PTGDR, KMO, ACSM1, RUFY4, SLFN12L, ACTR3C, CFAP276, SEPTIN12, SLC28A1, PDGFB, MAS1, CRACDL, CACNA2D4, TRPM1, NOS3, XCR1, MT1G, GYS2,
TECRL, MMADHC, MTF2, RAPGEF1, DNAJC16, ERGIC3, RPL41, REEP2, NEO1, TNFSF11, ETV3, TAP2, IFITM2, ASB6, FOSL1, CTNND2, SLCO6A1, ZNF90, KCNJ6, GTF2I, APEX2, AS3MT, CCDC138, DNAJC28, ASIP,
KIF14, MMP23B, FAM89A, PLPP3, TMEM132B, OS9, XDH, USF1, EIF5A, PEX11B, IQGAP1, COBL, MAP2K7, IBTK, DCLK1, ARL1, ZNF200, SLC68A1, EXTL3, PON2, FOXN3, FBXO28, CCDC112, MVB12A, IFT70A,
PXDN, DCDC1, PTPRK, ZNF433, CSNK2A1, USP44, THUMPD3, EXOC5, SIPA1L3, EEPD1, BMP2K

Decreased expression (200):
FBXO44 BRME1 NECAP1 SCO1 MAP3K6 AARD TPP1 TMBIM1 ACADSB TMPRSS9 CYP46A1 NPIPB13 DENND3 SARDH PLA2G7 ZNF26 PLCH1 SFT2D2 FBXL6 RAB3C SGMS2 MANSC4 SERGEF CHTF18 ZFP28
CD302 SULT1C4 PPP1R42 JUN ATXN7L2 TVP23A RHBG PADI2 GOLT1A IFIT1 RUNDC3A SYCE3 MLH1 MYO7A KIAA0319 ZCCHC2 NDUFV2 OXCT2 GUCY2D CILP2 RAB2A ITGB1BP2 KISS1R SFXN5 EYA4
HIGD1B HRH3 ARID5B ZC3H11A STAG3 MVK IKZF1 TJP3 BBS10 SBSPON PLD6 SMIM12 MXRA5 SLC13A5 CCDC73 NRIP2 IL18 MROH7 NOTCH2NLA PLPP2 XIRP2 SPACA9 ALOX12B TBKBP1 NPIPB12
SERPINB1 SRCIN1 PDXK NOTCH2 H2BC26 H4C2 GTF2H4 GOT1 SNX33 DUOX1 ZNRF2 SPAG4 TPRG1L WFDC3 SOWAHD SLC2A6 FRZB NIPAL2 SLC9A6 C6orf163 TBC1D2B CCDC61 HINT3 CCNA2 UBA5
TM2D1 NCBP1 CYREN CRACD GXYLT2 PYGM ZNF575 PCBP3 ATP1B1 C19orf85 ZNF343 TNFAIP6 ABCC8 TAF6L IRF9 NEURL1 KCNE3 RHOBTB2 KLK10 FZD9 KLHL17 TTC19 RC3H1 KRAS ELAC2
KCNT2 MAN1B1 NEK2 TPP2 SIRT7 EDRF1 HASPIN BUB1B-PAK6 GTPBP4 DEPDC4 RTF1 NPSR1 ZFP37 PHF5A SPCS1 NEURL1B ZNF737 PLIN3 FRMPD3 VDAC1 HECA R3HCC1L SCG5 NPAS3 MSANTD4
FKBP11 COLGALT1 LAP3 KLHL8 USO1 INTS2 SMIM15 MTFR1 ADORA2A PLAC8 MAP3K4-AS1 VWA3A TMEM132A PAH CMTM1 TMEM150B NABP1 SIAE SLC10A4 LAG3 GALR1 F13A1 CATSPER4 EGFL8 HGF
GHRHR MAP4K5 HNRNPAB ZYG11B TMEM170B PPA1 NASP HSPG2 MOCOS KCNIP4 VIPR2 CLTB ARHGAP35 GTSE1 RAB4B DDB1 ALDH9A1 WDR12 ZNF622 CSGALNACT2 ATP8A2 SHMT2 GAA ZC3H6 SENP2
